Signature: ETOPOSIDE
Species: Homo sapiens
Database: PTMsigDB
Category: sites that change under a drug in P100 assays

Proteins with sites that go down (5):
- KIAA0930 (KIAA0930): S304 down; PMID 3162278
- MAP4 (microtubule associated protein 4): S1073 down; PMID 3162278
- RPS6KA1 (ribosomal protein S6 kinase A1): S221 down; PMID 3162278
- TMPO (thymopoietin): S306 down; PMID 3162278
- UBE2O (ubiquitin conjugating enzyme E2 O): S515 down; PMID 3162278
